novobiocin-632
Homo sapiens, Harmonizome dataset CMAP Signatures of Differentially Expressed Genes for Small Molecules

Set type: small molecule perturbation
Association: gene-small molecule associations by differential expression of gene following small molecule perturbation
Measurement: gene expression by microarray

Increased expression (97):
- ACOX1 (acyl-CoA oxidase 1)
- ADD2 (adducin 2)
- ANGEL2 (angel homolog 2)
- ARG2 (arginase 2)
- ARHGEF15 (Rho guanine nucleotide exchange factor 15)
- ASIC1 (acid sensing ion channel subunit 1)
- ATF6B (activating transcription factor 6 beta)
- ATP2C1 (ATPase secretory pathway Ca2+ transporting 1)
- BSCL2 (BSCL2 lipid droplet biogenesis associated, seipin)
- BTBD2 (BTB domain containing 2)
- CDC42BPA (CDC42 binding protein kinase alpha)
- CGRRF1 (cell growth regulator with ring finger domain 1)
- CHAC1 (ChaC glutathione specific gamma-glutamylcyclotransferase 1)
- CHD1L (chromodomain helicase DNA binding protein 1 like)
- CHPF2 (chondroitin polymerizing factor 2)
- CIDEC (cell death inducing DFFA like effector c)
- CNTN1 (contactin 1)
- COPS8 (COP9 signalosome subunit 8)
- CYB5B (cytochrome b5 type B)
- DARS1 (aspartyl-tRNA synthetase 1)
- DEDD (death effector domain containing)
- DIO3 (iodothyronine deiodinase 3)
- DOCK1 (dedicator of cytokinesis 1)
- EDC3 (enhancer of mRNA decapping 3)
- EIF2AK1 (eukaryotic translation initiation factor 2 alpha kinase 1)
- EXTL3 (exostosin like glycosyltransferase 3)
- FAM182B (family with sequence similarity 182 member B)
- FEZ2 (fasciculation and elongation protein zeta 2)
- FGFR1 (fibroblast growth factor receptor 1)
- GALT (galactose-1-phosphate uridylyltransferase)
- GM2A (ganglioside GM2 activator)
- GRM8 (glutamate metabotropic receptor 8)
- GRWD1 (glutamate rich WD repeat containing 1)
- HBEGF (heparin binding EGF like growth factor)
- HIF1AN (hypoxia inducible factor 1 subunit alpha inhibitor)
- HMGCS1 (3-hydroxy-3-methylglutaryl-CoA synthase 1)
- HNRNPUL2 (heterogeneous nuclear ribonucleoprotein U like 2)
- HSDL2 (hydroxysteroid dehydrogenase like 2)
- HSPBAP1 (HSPB1 associated protein 1)
- IFNA17 (interferon alpha 17)
- IL1RN (interleukin 1 receptor antagonist)
- INO80B (INO80 complex subunit B)
- INSIG1 (insulin induced gene 1)
- ISCA1 (iron-sulfur cluster assembly 1)
- KDM2A (lysine demethylase 2A)
- L3MBTL1 (L3MBTL histone methyl-lysine binding protein 1)
- LETMD1 (LETM1 domain containing 1)
- LOC647070
- MDC1 (mediator of DNA damage checkpoint 1)
- MINK1 (misshapen like kinase 1)
- MPP1 (MAGUK p55 scaffold protein 1)
- MPP2 (MAGUK p55 scaffold protein 2)
- MRPL57 (mitochondrial ribosomal protein L57)
- MYH14 (myosin heavy chain 14)
- NCKIPSD (NCK interacting protein with SH3 domain)
- NEFL (neurofilament light chain)
- NET1 (neuroepithelial cell transforming 1)
- NR6A1 (nuclear receptor subfamily 6 group A member 1)
- OXLD1 (oxidoreductase like domain containing 1)
- PDPK1 (3-phosphoinositide dependent protein kinase 1)
- PHLDA3 (pleckstrin homology like domain family A member 3)
- PIGV (phosphatidylinositol glycan anchor biosynthesis class V)
- PIK3R2 (phosphoinositide-3-kinase regulatory subunit 2)
- PPCS (phosphopantothenoylcysteine synthetase)
- PRUNE1 (prune exopolyphosphatase 1)
- RAB3IL1 (RAB3A interacting protein like 1)
- RBPJ (recombination signal binding protein for immunoglobulin kappa J region)
- RDH11 (retinol dehydrogenase 11)
- RPL10 (ribosomal protein L10)
- SAT1 (spermidine/spermine N1-acetyltransferase 1)
- SETD1B (SET domain containing 1B, histone lysine methyltransferase)
- SLC25A40 (solute carrier family 25 member 40)
- SLC35D2 (solute carrier family 35 member D2)
- SLC35E1 (solute carrier family 35 member E1)
- SLC50A1 (solute carrier family 50 member 1)
- SNX15 (sorting nexin 15)
- SOX15 (SRY-box transcription factor 15)
- SPAG9 (sperm associated antigen 9)
- SPOP (speckle type BTB/POZ protein)
- STX12 (syntaxin 12)
- SULT1B1 (sulfotransferase family 1B member 1)
- TCEAL1 (transcription elongation factor A like 1)
- TCF3 (transcription factor 3)
- TMEM161A (transmembrane protein 161A)
- TMEM186 (transmembrane protein 186)
- TNFRSF25 (TNF receptor superfamily member 25)
- TP53BP1 (tumor protein p53 binding protein 1)
- TRIM66 (tripartite motif containing 66)
- U2SURP (U2 snRNP associated SURP domain containing)
- UBE2B (ubiquitin conjugating enzyme E2 B)
- UBQLN4 (ubiquilin 4)
- VPS52 (VPS52 subunit of GARP complex)
- WASF1 (WASP family member 1)
- WASHC4 (WASH complex subunit 4)
- YJU2B (YJU2 splicing factor homolog B)
- ZFAND1 (zinc finger AN1-type containing 1)
- ZMYM1 (zinc finger MYM-type containing 1)

Decreased expression (100):
AACS AEN ANKRD40 ASB6 ASH1L ASH2L AXIN1 B3GAT1 BAHD1 BBC3 BCAR3 BMI1 CASP3 CDK6 CHCHD7 CHRNB2 CHST5 CLDN17 CNPY3 COQ8A CRBN CTDSP1 DAAM1 DCBLD2 DCLRE1A
DECR2 DRAM1 EPHA4 ERF EXOSC9 EYA3 FAM153A FAM89B FBXO3 FBXO31 FGF13 FOXN2 GOLGA8B H2BC12L HEG1 HIRA HP1BP3 HTRA1 IFT81 IGFBP2 KIAA0319L KIF18B KIR2DS1 KLC2 KLF7
KLHL21 LCP1 MACIR MAGEA5P MCRS1 MFF MISP MTNAP1 NACC2 NCAPH NUDT1 OFD1 P2RX5 PEMT PGAP4 PIGN POLR1C POU5F1B PPOX PPP2R3C PUS7L RAD54L S1PR4 SGK2 SLC1A5
SLC35A1 STK25 SUMO4 TBCC TENT5A TESK1 TIPARP TMEM120B TMEM132A TMEM165 TRNAU1AP TSKU U2AF1 UBE2O UBIAD1 UBQLN2 UIMC1 WDR18 WDR46 YTHDF3 ZCCHC8 ZFP36 ZNF143 ZNF358 ZNF629
